Gene set: JUN KO MOUSE GSE27028 CREEDSID GENE 321
Species: Mus musculus
Database: Enrichr library TF Perturbations Followed by Expression
Study: GSE27028
Set type: genes differentially expressed after knockdown, knockout, mutation or overexpression of the named gene
Resource: http://www.ncbi.nlm.nih.gov/geo/

Up-regulated or higher (209):
Acy3 Alkbh2 Ano10 Apbb2 Arhgap5 Arl10 Atp13a3 Atp2b4 B3galt1 Bbs7 Bdh1 Bscl2 Btla Camk2b Camk4 Capn1 Capsl Casd1 Ccdc90b Ccr2 Ccr5 Cd244a Cd38 Cd55 Cd84
Cdh17 Celsr1 Cetn3 Ckb Clybl Cmpk1 Cnrip1 Colec12 Cpxcr1 Crim1 Csgalnact2 Cth Ctnnd1 Cyp7b1 Cyyr1 Depdc7 Dgke Dhx40 Dleu2 Dntt Dst Dyrk4 Egr1 Elovl4 Epha5
Eps8 Ethe1 Filip1 Fn1 Frmd6 Fthl17e Fzd6 Gabra3 Galc Garem1 Gdpd1 Gimap4 Gja1 GMCL2 Gnpda2 Gpr34 Gpr65 Gpt2 Gria2 Gstm1 Gulp1 H2bc18 Hacd1 Hgfac Hlx
Hmgn3 Hoxb8 Hs3st2 Ifi30 Ifngr1 Ift70b Igf1 Igsf9 Il27ra Insl6 Rbp2 Kif3a Ldlrad3 Lhfpl1 Lhx2 Lin28b Lix1l Lpl Lrpap1 Lrrc8d Lyplal1 Maged1 Map7 Marcks Mcts1
Megf10 Mgat4a Mir466 Mir9-2 Mrc1 MT2A Mvp Myh10 N4bp2 Ncs1 Nmrk1 Nsg2 Nt5c2 Nt5c3b Nt5e Ociad1 Olig3 Osbpl8 Osr2 P2rx7 P2ry12 P2ry13 Pcdh11x Pcgf6 Pctp
Pdcd4 Pdk3 Pla2g2f Pla2g4a Pla2g7 Plscr2 Polr2k Ppargc1a Prickle3 Prkar2a Prkcq Pygm Rabgap1l Raet1e Rag1 Rag2 Rnf125 Rpl39l RPS4XP3 Rps6ka6 Rtn1 Ryr2 S1pr1 Samd9l Satb2
Scel Scrn2 Selenop Sema4b Sema5a Septin10 Slamf7 Slamf9 Slc15a3 Slc25a13 Slc6a9 Slc75a1 Snora74a Snord15a Snord22 Snord68 Snord73b Snx10 Spry4 St6galnac2 Stox2 SULT1D1P Sytl2 Tac4 Tasor
Tbc1d19 Tcf7l1 Tle5 Tlr6 Tlr7 Tmem255a Tmem47 Tmem98 Tmlhe Tmsb10 Tnfrsf19 Tpcn1 Trappc2 Trib3 Trim13 Trim25 Trim32 Tspan15 Tspan3 Tspan8 Tuba1a Txndc17 Uaca Ubtd2 Uchl1
Usp11 Usp51 Xk Zbtb10 Zcwpw1 Zfp318 Zfpm2 Zfyve9 Zmpste24

Down-regulated or lower (257):
Abcc1, Ackr2, Aco1, Adgre5, Adss1, Agpat4, Ahcyl2, Aim2, Akip1, Apba1, Apobec1, Arhgap42, Arid5b, Armcx3, Atox1, Atp2a3, Atxn1, B3galt5, Bag3, Bambi, Bche, Bex3, Bmf, Btbd2, Card11,
Cbr1, Ccr7, Cd19, Cd72, Cd74, Cdk6, Cdkn1a, Cdkn2a, Cep170b, Cep70, Champ1, Chd3, Chpt1, Chst11, Ckap4, Clcf1, Clgn, Cmtm8, Coro2a, Cpeb2, Cpne2, Cpne3, Ctse, Cul7, Cyb5a,
Cyfip2, Dcxr, Ddx3y, Decr1, Dhrs3, Dnajc6, Dock7, Dock8, Dtx4, E2f6, Egln3, Eif5a2, Emb, Emid1, Eng, Enpep, Epha2, Ext1, Fads2, Fads3, Fcgr4, Fgd2, Fgl2, Fhl1, Fndc3a,
Foxf2, Frmd4b, Fstl1, Fuom, Fxyd5, Gapt, Gcm2, Gcnt1, Rgs16, GIMAP3P, Gldc, Glmp, Gnai1, Gng12, Golm1, Gpat2, Gpr132, Gramd2b, Grb7, Gsn, Gtf2ird1, GVINP1, H19, Haao, Hexa,
Hk1, Hmga1, Hmox1, Dap, Icosl, Ifitm1, Ifitm3, Ifna16, Igf2r, Igfbp4, Igsf5, Il2ra, Ipo4, Itga6, Itga9, Itpk1, Jun, Kctd15, Kdm5d, Ksr1, Laptm5, Lck, Lcp2, Ldaf1, Ldlrad4,
Lgr4, Lhfpl2, Lifr, Limk1, Lmo7, Lpxn, Map2, Mc1r, Mdfi, Mfsd2a, Mgst1, Micall2, Mir675, Mmp14, Mtmr10, Myl4, Naga, Nedd4l, Neto2, Npepl1, Nqo1, NR1I4, Nsun3, Ogfrl1, Ophn1,
Otub2, Padi2, Palm, Pde5a, Pdlim1, Pepd, Per2, Phka1, Phlda3, Pipox, Pja1, Plekha8, Plekhb2, Plod2, Plscr1, Plscr4, Plxna2, Plxnd1, Poglut1, Pomgnt2, Ppp2r3a, Prdm5, Prkcg, Psrc1, Ptgir,
Ptk2b, Ptpn21, Ptpn22, Pttg1, Rab32, Rab39b, Radil, Rai14, Rasgrp1, Rbms3, Retreg1, Rgs1, Rgs10, Rhobtb3, Rimkla, Rassf4, Ripk3, Rmdn1, Rnf130, Rpgr, Rplp2, Rprm, Rps6kc1, Rtn4rl2, S100a1,
Sbk1, Cd36, Sdc1, Sema3a, Sema5b, Sema7a, Spp1, Slc14a1, Slc15a2, Slc17a8, Slc18b1, Slc22a15, Slc25a53, Slc27a1, Slc29a3, Slc35f2, Slc39a11, Slc47a2, Slc49a4, Smim24, Sp100, Spib, Sptbn1, Ssc5d, St3gal4,
St3gal5, Stard10, Syde1, Tbc1d9b, Tbrg1, Tceal9, Tdrkh, Tes, Thbd, Tmbim4, Tmc7, Tmem108, Tmem41a, Tnfrsf10b, Tph1, Tsc22d1, Tspan12, Tspan4, Ttc39c, Tuba8, Tubb3, Tubb6, Ubqln2, Unc13d, Uty,
Vat1l, Vkorc1, Vrtn, Xylb, Zc3h12d, Zfhx3, Zhx2
